AE-28-IQ88_1uM
Homo sapiens, Harmonizome dataset NIBR DRUG-seq U2OS MoA Box Gene Expression Profiles

Dose=1uM, Lificiguat, Apoptosis Inhibitors;Angiogenesis Inhibitors;Hypoxia Inducible Factor 1-alpha (HIF-1alpha) Inhibitors;Guanylate Cyclase Activators targeting GUCY1B2, GUCY1A2, GUCY1A1, GUCY1B1, STAT2 (Novartis, 5712)

Link: https://pubchem.ncbi.nlm.nih.gov/compound/5712
Set type: drug perturbation
Association: gene-drug perturbation associations by differential expression of gene following drug perturbation
Measurement: gene expression by RNA-seq

Increased expression (81):
RPS14, RPLP1, RPL38, GSTP1, FAU, RPLP2, RPS19, ELOB, LGALS1, ROMO1, RPS15, MZT2B, RPL28, S100A9, S100A6, RPL18, UQCR11, COX6B1, RPS21, RPL37A, C19orf33, MRPL41, COX6A1, NDUFA11, RPL18A,
S100A2, POLR2L, NDUFA9, RPS27, RPS9, RPL13A, RPS5, RPL37, PSMB6, RPS18, RPS10, NDUFB9, CISD3, COX5B, RACK1, FTL, RPL35, NDUFB7, BLVRB, RPL36, ECI1, UBC, MRPL13, TSTD1, RPS29,
MZT2A, LAMTOR4, RPSA, TIMP1, PHPT1, RPL35A, NDUFS5, RPS3, C12orf57, NDUFA13, ATP5MF, NME1, TMEM9, PSMB3, COX8A, HSPA8, MTLN, CHURC1-FNTB, LSM2, NDUFS7, DPM3, POLR2J, FAAP20, NF2, RPS11,
RPL8, RPL15, RPL39, UQCC2, ATP5F1E, FAHD2A

Decreased expression (20):
MYL6 NFKBIA RBPJ SPG21 HNRNPA2B1 LRRC37B GOLGA4 DHRS2 FHL2 SF3B6 FRMD5 KPNB1 RXYLT1 TARDBP ACTN1 PDIA4 RAB7A TOR1B MCM3 CDS2
